Organism: Homo sapiens
Source: Enrichr library LINCS L1000 Chem Pert Consensus Sigs
Set type: genes differentially expressed after treatment with a drug or compound
Resource: https://maayanlab.cloud/sigcom-lincs/#/Download

Up-regulated or higher (250):
KRT15 CEACAM7 DIPK1A ADI1 TRIAP1 CXADR FAM162A ADGRG2 DLGAP5 CDKN1B SPINT2 TNC PLVAP IPO13 SPINK5 TGM1 TMEM243 TBXA2R CXCL9 JCHAIN GALNT14 ABCC4 RRS1 LXN CP
ID3 HMGCS1 MEIS1 TIMM22 CLCA2 CRISP3 SERPINB3 KRT5 MMP10 CTSH AQP3 SLC7A5 TSPAN7 ZDHHC13 GNAS BCAM CCNB2 CSTA OLFM4 PITPNC1 STC1 CAST CD200 ALDH5A1 AOX1
AKR1B10 OLFML2A C7 UBR7 PLA2G15 SMAGP SEL1L3 RARRES1 BANK1 CD177 IGF2BP3 TRAPPC3 ALDH3A1 SPRY2 MECOM BCL11A SCG2 KANK1 PPP1R3C ERAP2 GDF11 MYOF KRT13 LY96 CNN3
SPARCL1 LRP4 CAV1 PAX5 FABP7 TCEAL9 ITGAE IGLL1 ASAP2 BEX3 LEF1 TGFA CD44 TFPI2 SCNN1A POU2AF1 ECM1 SFRP1 S100A8 SLC4A4 HACD2 NSDHL GPX3 TLE2 WFS1
MMP7 IL1RN GRIA2 LCN2 MGST2 YKT6 ATG101 PRKCI C3 PKIA HOPX CDH1 FGL2 SPINT1 CITED2 TUBA4A CYP4B1 HSPB8 CD320 GCNT3 CDH6 LY6E CTSD EML1 EHF
RGS5 SGK1 TBC1D31 CEACAM5 ADAMTS1 BMP2 NPY CRYM ARMCX2 MALL TOR1AIP1 SYNE2 MGAM CD38 SPRR1B PDE9A COL1A2 PPL TMED3 S100A7 NETO2 EIF5A CYP24A1 KRT6A KRT81
GYS1 MGP HDAC9 AKR1B1 WASF1 COXFA4L2 TSPAN8 MPZL2 CSRP2 NEK2 WT1 CXCL8 ALDH1A1 PEG10 CTNNAL1 CXCL1 BEX4 PHLDA2 PCP4 VLDLR PLK2 DDX47 WFDC2 LHFPL6 TACSTD2
POLR2A EIF2AK3 CYB5A SEMA3F IGFBP5 GPNMB CEACAM6 SEMA3C PITX1 FIS1 GIPC1 SUSD4 NPR1 SPATS2 CEMIP SPRY4 GALNT3 TM4SF1 TPI1 NRN1 ID1 IL1RAP PI3 RIPK4 NELL1
CRNN CD40 PTGS2 S100A9 PCSK1 CFI CD300A ADM GPD1L SCPEP1 POLR2I FOLR1 NR0B1 EFEMP1 CLCA4 RFC2 SPRR3 PSCA CFB TNFRSF21 CHAC1 TMT1A HSPB6 NUDT15 FBXO11
RHCG NPTX1 TGFBI FBXO21 TP63 FGFBP1 TNFRSF11B SLPI MANSC1 NMB ICAM1 GTPBP8 FABP5 KCNK3 SLC6A14 P3H2 RNF167 ST6GAL1 PARM1 CTSW LPAR6 PLS3 KLK11 TGFBR2 GPRC5C

Down-regulated or lower (246):
ABAT, ABCA8, ABLIM1, ACSL1, ADCY2, ADIPOQ, ADO, AGPAT2, ALOX5AP, AMIGO2, ANO1, APBB2, APOD, AQP9, AREG, ASCL1, ASPN, ATP2B1, ATP8B4, BTG1, C3AR1, C5AR1, CA2, CAP2, CASD1,
CCDC92, CCR1, CD14, CD163, CD36, CD37, CD84, CDC25B, CDH11, CDO1, CEP57, CFD, CGA, CHN1, CLDND1, CLEC5A, COL10A1, COL11A1, COL5A1, COL5A2, COLEC12, COMP, CPA3, CPS1, CPT1A,
CRIP1, CTNND2, CTSK, CX3CR1, DACT1, DAPK1, DMXL2, DNAJC12, DOCK4, DPYSL3, DSP, E2F3, ECM2, EFHD1, EIF3H, ENPP1, ENPP4, EPB41L4B, ERBB4, EREG, ETNPPL, F13A1, FABP4, FBP1, FEM1C,
FLNB, FPGS, FRY, FTH1, FUBP1, GAL, GAS1, GATA3, GOLM1, GON4L, GPM6B, GPR183, GPRC5B, GSDME, GSTT1, HAL, HELZ, HMBOX1, HNMT, HSDL2, IFI27, IFI6, IFIT2, IGF1, IL17RB,
IL32, IL7R, IMPA2, INHBA, IRS2, ISG15, ISLR, KLF9, LAIR1, LAMC2, LGALS1, LGALS8, LPL, LRRC15, LRRN3, LSM5, LUM, LYPLA1, MACROD1, MAOB, MCCC2, MCOLN1, MCTP1, ME3, METRN,
MFAP2, MGLL, MKNK1, MLPH, MMD, MMP19, MOCOS, MRPS16, MRPS2, MSRA, MSX1, MT1M, MX2, MYB, NAP1L3, NAT1, NBPF10, NCF2, NDN, NEBL, NELFB, NELL2, NGRN, NMT1, NOTCH2NLA,
NRIP3, NSMF, OAS2, OASL, OLA1, OLFML2B, OSBPL8, P2RX4, PBX3, PDE4DIP, PEG3, PHYH, PLAAT3, PLIN2, PLPP3, PMP22, PNISR, PPP1R26, PRPF3, PTER, PTPN1, PTX3, QKI, RAB11FIP1, RAMP1,
RBP4, RELB, RFTN1, RIN2, RNASE1, RPA3, RPS6KA2, RXRA, SAMSN1, SATB2, SCGB1D2, SCGB2A2, SCRG1, SCUBE2, SDC4, SERPINA3, SERPINB2, SERPINF1, SFRP4, SHTN1, SLC11A1, SLC15A3, SLC16A6, SLC1A4, SLC2A6,
SLC39A6, SLC39A8, SLCO2B1, SLCO4A1, SNX7, SPIN1, SRC, STC2, STXBP2, SULF1, TBC1D9, TBL1X, TDO2, THBS1, THBS2, THBS4, THEMIS2, TLE4, TLK2, TLR2, TLR4, TMEM176B, TMSB15A, TOX3, TPSAB1,
TPSB2, TREM1, TRPM4, TRPS1, TTC39A, TUBB2B, TUT7, TWIST1, TYMP, UGT2B15, VCAN, VNN1, VSIG4, WASHC4, WNT2, ZBTB35, ZBTB43, ZCCHC24, ZEB2, ZNF423, ZWILCH

Set: SA-1463839
